Organism: Homo sapiens
Source: Enrichr library LINCS L1000 Chem Pert
Set type: genes differentially expressed after treatment with a drug or compound
Resource: https://clue.io/

Up-regulated or higher (48):
PDK3, HSPH1, ALDOB, ZNF586, CORO1A, APOBEC3A, CD44, MELK, KAZN, AMZ2, PHGDH, WSB2, CLEC16A, FNBP1, PTMA, AASS, AKAP8L, RNF34, CCNB1, DVL1, WNT7A, XK, IL16, INVS, DICER1,
CYLD, TMEM258, ARHGAP12, ESR1, MACF1, IGHM, DPM2, PTK2B, LYRM1, BBIP1, HSP90B1, ARSD, CAPRIN1, ITGB3, FOXC2, PLSCR1, UTP14A, TADA3, ADRA1A, RAB11FIP2, NREP, BSPRY, CD93

Down-regulated or lower (17):
ARHGAP35, FAIM, PHKB, BNIP3L, AKR1C1, APOA1, UBE3C, CENPS, HTR3A, GGA2, BHLHE40, AHNAK, EMC7, PIK3CA, HOMER2, PPP1R17, CEP164

Gene list: CPC012 HCC515 6H-ossk 645683-10.0
